Organism: Homo sapiens
Source: Harmonizome dataset Tahoe Therapeutics Tahoe 100M Perturbation Atlas
Set type: drug perturbation
Association: gene-drug perturbation associations by differential expression of gene following drug perturbation
Measurement: gene expression by RNA-seq

Increased expression (100):
HSP90AA1, PTMA, EIF4G2, PABPC1, HSP90AB1, RPS6, FTL, KRT18, HSPD1, CYB5D2, YBX1, EEF2, RPL11, RPL12, DNAJC5, CACNG2, RPL4, RPL19, RPS8, RPS16, GNPDA1, RAN, PAPOLA, RPLP0, LDHB,
AIMP2, EPCAM, NPM1, RPLP1, SET, RPS12, EMC10, RPS27A, HDGF, TPT1, SFTPA2, RPS29, RPL7, KRT8, RPS17, CCND1, TOP2A, APLP2, HNRNPA1, ALDH1A1, TMSB4X, RPS3, NQO1, RPL41, RPL26,
HNRNPH1, EIF2S3, DSTN, TXN2, RPL15, RPS27, NACA, HNRNPA2B1, RPL35A, RPS23, EIF4B, EIF3K, KTN1, CS, RSRC2, RPS19, RPL8, SKAP1, SLC25A5, HMGN2, EEF1G, SERF2, VPS72, PERP, RPL37,
RPL13A, RPS14, EIF5AL1, RHOA, RPS11, PCBP2, CALM2, SFPQ, TPM3, RPS2, DSPP, RPL36A, ANXA1, SSB, BCAP31, PSMA7, ANP32B, ATP5F1A, PABPC4, CNTNAP2, RPL3, YWHAB, KPNA2, CCT4, HNRNPA3

Decreased expression (100):
IGFBP3, COL6A3, FN1, TGFBI, TRIO, CDH13, ERRFI1, NRXN3, TIMP3, GAPDH, EGFR, LOX, KCNMA1, CD44, CALD1, PSD3, F3, HSPA5, EXT1, FNDC3B, NDRG1, LOXL2, COL5A1, HMGA2, CXCL8,
COL1A1, GLIS3, SEMA5A, CALU, HSP90B1, PRSS23, BRIP1, GBE1, STC1, MACF1, COL1A2, VCL, AGAP1, PLOD2, LRRFIP1, MAP1B, PRELID2, TENT5A, VEGFC, SPARC, AHNAK, COL6A1, SERPINE1, SERPINE2, ELL2,
MYOF, HYCC1, TNS3, DPYD, MYH9, RUNX1, NAV1, ZSWIM6, MBD5, MEF2A, SND1, SEC31A, RAD51B, HLA-B, KMT2C, PRKCA, SOD2, P4HA2, CAV1, AP3B1, ITGA5, TMSB10, ATXN1, PTPN12, NAMPT,
TTC3, COL6A2, PGK1, VIM, MAP4K4, RTN4, TFPI, SLC4A7, ITGA2, ROBO1, CLIC4, RRBP1, HIPK2, MT2A, PDLIM5, MAML2, SEC24D, SDC4, RABGEF1, DCBLD2, RAI14, CHD9, LIMS1, IMMP2L, MKLN1

Set: Dinaciclib_SW 1088
Dinaciclib perturbation in SW 1088 cell line (Tahoe Therapeutics)
